Organism: Homo sapiens
Source: Harmonizome dataset Carcinogenome Chemical Perturbation Carcinogenicity Signatures
Set type: small molecule perturbation
Association: gene-small molecule perturbation associations by differential expression of gene following small molecule perturbation
Measurement: gene expression by L1000 assay

Increased expression (32):
SMARCD2, CHN1, UBE2A, TLR4, EXOSC4, COQ8A, FZD7, CCNF, UBE2D1, CPPED1, GNAI1, STX10, WIF1, POLR2F, MRPS31, GATA2, VTA1, FXR2, RPS5, MSANTD2, ENTR1, RPS6KB2, FUCA1, MAP3K3, SP3,
BCCIP, RRS1, LOC114841035, SSNA1, RPS12, METRN, CRNKL1

Decreased expression (75):
MT1X, CXADR, TUBB6, STUB1, PSMD10, PECR, VDAC1, ITFG1, MAFF, SLC35F2, RAI14, CSRP2, OSBPL10, HSF2BP, TFRC, IGFBP7, TIMELESS, LYRM9, HBZ, MT-ND5, HCAR3, MT1E, WRN, CDC50B, XDH,
CACNA2D1, OPRK1, TGM2, GABRG2, GTF2A1, ATG10, GFI1B, MT1F, AMMECR1, PHC1, ARAP2, HESX1, ERMAP, ACKR2, BCL9, DDX60, TAGLN3, EDA2R, CLDN1, SLC26A4, RHAG, ELAC1, ZBED2, TFDP3, GYPB,
S100P, P2RY10, RAB6B, SLC6A12, TP53BP2, TENM4, KLF1, BTG3, TEX15, GPR50, MAP9, LXN, HYDIN, NEFH, NCS1, RBMS2, NDUFA9, LAPTM4A, GPR87, PRSS23, LOC128966601, BMP3, NEUROD6, OR10C1, SULT4A1

Set: CRCGN015_HEPG2_48H:F24
1h-1,2,3-benzotriazole 11.2 um perturbation at 48 h in HEPG2 (Carcinogenome)
